Gene list: Azithromycin (hydrate)_CHP-212
Species: Homo sapiens
Database: Harmonizome dataset Tahoe Therapeutics Tahoe 100M Perturbation Atlas
Description: Azithromycin (hydrate) perturbation in CHP-212 cell line (Tahoe Therapeutics)
Set type: drug perturbation
Association: gene-drug perturbation associations by differential expression of gene following drug perturbation
Measurement: gene expression by RNA-seq

Increased expression (100):
- AKAP12 (A-kinase anchoring protein 12)
- PTPRD (protein tyrosine phosphatase receptor type D)
- NFAT5 (nuclear factor of activated T cells 5)
- FNBP1 (formin binding protein 1)
- STAT3 (signal transducer and activator of transcription 3)
- TLE4 (TLE family member 4, transcriptional corepressor)
- VMP1 (vacuole membrane protein 1)
- LGR5 (leucine rich repeat containing G protein-coupled receptor 5)
- HSP90AB1 (heat shock protein 90 alpha family class B member 1)
- PLPP1 (phospholipid phosphatase 1)
- PLAT (plasminogen activator, tissue type)
- SOS1 (SOS Ras/Rac guanine nucleotide exchange factor 1)
- FAM13A (family with sequence similarity 13 member A)
- MEF2A (myocyte enhancer factor 2A)
- GLCCI1 (glucocorticoid induced 1)
- FNDC3B (fibronectin type III domain containing 3B)
- CDH10 (cadherin 10)
- HILPDA (hypoxia inducible lipid droplet associated)
- ZFC3H1 (zinc finger C3H1-type containing)
- PJA2 (praja ring finger ubiquitin ligase 2)
- TPST1 (tyrosylprotein sulfotransferase 1)
- KLHL13 (kelch like family member 13)
- ITPRID2 (ITPR interacting domain containing 2)
- STAT1 (signal transducer and activator of transcription 1)
- GAPDH (glyceraldehyde-3-phosphate dehydrogenase)
- RAB30 (RAB30, member RAS oncogene family)
- MTUS1 (microtubule associated scaffold protein 1)
- DST (dystonin)
- VGLL4 (vestigial like family member 4)
- PARP14 (poly(ADP-ribose) polymerase family member 14)
- SLC25A37 (solute carrier family 25 member 37)
- PLSCR1 (phospholipid scramblase 1)
- RPS2 (ribosomal protein S2)
- EPAS1 (endothelial PAS domain protein 1)
- B2M (beta-2-microglobulin)
- HIF1A (hypoxia inducible factor 1 subunit alpha)
- HAS2 (hyaluronan synthase 2)
- ITGA2 (integrin subunit alpha 2)
- RIGI (RNA sensor RIG-I)
- ELL2 (elongation factor for RNA polymerase II 2)
- SETD2 (SET domain containing 2, histone lysine methyltransferase)
- KIF5B (kinesin family member 5B)
- PDE3A (phosphodiesterase 3A)
- PELI1 (pellino E3 ubiquitin protein ligase 1)
- PIBF1 (progesterone immunomodulatory binding factor 1)
- BTG1 (BTG anti-proliferation factor 1)
- TFPI (tissue factor pathway inhibitor)
- NFE2L2 (NFE2 like bZIP transcription factor 2)
- PACS1 (phosphofurin acidic cluster sorting protein 1)
- IFI16 (interferon gamma inducible protein 16)
- STC1 (stanniocalcin 1)
- ADGRL2 (adhesion G protein-coupled receptor L2)
- TOP2B (DNA topoisomerase II beta)
- MAP3K1 (mitogen-activated protein kinase kinase kinase 1)
- BCAS3 (BCAS3 microtubule associated cell migration factor)
- GNG2 (G protein subunit gamma 2)
- IGFBP3 (insulin like growth factor binding protein 3)
- TPR (translocated promoter region, nuclear basket protein)
- RORA (RAR related orphan receptor A)
- TNFRSF19 (TNF receptor superfamily member 19)
- SPTBN1 (spectrin beta, non-erythrocytic 1)
- MEIS2 (Meis homeobox 2)
- FNIP1 (folliculin interacting protein 1)
- TOP2A (DNA topoisomerase II alpha)
- RPL17-C18orf32 (RPL17-C18orf32 readthrough)
- SLK (STE20 like kinase)
- ITPKB (inositol-trisphosphate 3-kinase B)
- PCBP3 (poly(rC) binding protein 3)
- RAI14 (retinoic acid induced 14)
- SERINC1 (serine incorporator 1)
- KDM5B (lysine demethylase 5B)
- JMJD1C (jumonji domain containing 1C)
- ATG10 (autophagy related 10)
- MED13 (mediator complex subunit 13)
- TIMP3 (TIMP metallopeptidase inhibitor 3)
- CTNNA1 (catenin alpha 1)
- MX1 (MX dynamin like GTPase 1)
- PHF3 (PHD finger protein 3)
- ANTXR1 (ANTXR cell adhesion molecule 1)
- NR4A2 (nuclear receptor subfamily 4 group A member 2)
- ZFP36 (ZFP36 zinc finger CCCH-type)
- EHBP1 (EH domain binding protein 1)
- LNPK (lunapark, ER junction formation factor)
- NRIP1 (nuclear receptor interacting protein 1)
- SSH1 (slingshot protein phosphatase 1)
- FNDC3A (fibronectin type III domain containing 3A)
- ZNF292 (zinc finger protein 292)
- BNIP3L (BCL2 interacting protein 3 like)
- PLEKHA4 (pleckstrin homology domain containing A4)
- RYBP (RING1 and YY1 binding protein)
- HMGB2 (high mobility group box 2)
- TNRC6B (trinucleotide repeat containing adaptor 6B)
- NFE2L1 (NFE2 like bZIP transcription factor 1)
- BRAF (B-Raf proto-oncogene, serine/threonine kinase)
- SNAP25 (synaptosome associated protein 25)
- WDR70 (WD repeat domain 70)
- WAPL (WAPL cohesin release factor)
- PHACTR2 (phosphatase and actin regulator 2)
- HEXIM1 (HEXIM P-TEFb complex subunit 1)
- RPS6KA3 (ribosomal protein S6 kinase A3)

Decreased expression (100):
- DDX1 (DEAD-box helicase 1)
- NALF1 (NALCN channel auxiliary factor 1)
- NRG1 (neuregulin 1)
- PTMA (prothymosin alpha)
- PRKCA (protein kinase C alpha)
- LSAMP (limbic system associated membrane protein)
- RBMS3 (RNA binding motif single stranded interacting protein 3)
- DTNA (dystrobrevin alpha)
- TMSB10 (thymosin beta 10)
- MSI2 (musashi RNA binding protein 2)
- VIM (vimentin)
- RPL35A (ribosomal protein L35a)
- PABPC1 (poly(A) binding protein cytoplasmic 1)
- EXT1 (exostosin glycosyltransferase 1)
- HNRNPC (heterogeneous nuclear ribonucleoprotein C)
- FRMD4A (FERM domain containing 4A)
- IL1RAPL1 (interleukin 1 receptor accessory protein like 1)
- LPIN1 (lipin 1)
- FTL (ferritin light chain)
- RPS19 (ribosomal protein S19)
- RPL23 (ribosomal protein L23)
- NDRG1 (N-myc downstream regulated 1)
- LUC7L3 (LUC7 like 3 pre-mRNA splicing factor)
- TRIB2 (tribbles pseudokinase 2)
- KCNQ5 (potassium voltage-gated channel subfamily Q member 5)
- THSD4 (thrombospondin type 1 domain containing 4)
- ANK3 (ankyrin 3)
- DPH6 (diphthamine biosynthesis 6)
- HNRNPH1 (heterogeneous nuclear ribonucleoprotein H1)
- MAML2 (mastermind like transcriptional coactivator 2)
- MBNL2 (muscleblind like splicing regulator 2)
- BBX (BBX high mobility group box domain containing)
- LINGO2 (leucine rich repeat and Ig domain containing 2)
- ZNF804A (zinc finger protein 804A)
- PKM (pyruvate kinase M1/2)
- ACTG1 (actin gamma 1)
- PTPN13 (protein tyrosine phosphatase non-receptor type 13)
- RPL31 (ribosomal protein L31)
- VCL (vinculin)
- SLC38A2 (solute carrier family 38 member 2)
- CTBP2 (C-terminal binding protein 2)
- FMNL2 (formin like 2)
- TPT1 (tumor protein, translationally-controlled 1)
- RABGEF1 (RAB guanine nucleotide exchange factor 1)
- IGF2 (insulin like growth factor 2)
- PTPRM (protein tyrosine phosphatase receptor type M)
- ZFAND3 (zinc finger AN1-type containing 3)
- RPLP1 (ribosomal protein lateral stalk subunit P1)
- RPL19 (ribosomal protein L19)
- ARID1B (AT-rich interaction domain 1B)
- UNC5C (unc-5 netrin receptor C)
- CADM2 (cell adhesion molecule 2)
- MTHFD1L (methylenetetrahydrofolate dehydrogenase (NADP+ dependent) 1 like)
- AK1 (adenylate kinase 1)
- DACH2 (dachshund family transcription factor 2)
- RPS6 (ribosomal protein S6)
- EFNA5 (ephrin A5)
- NREP (neuronal regeneration related protein)
- FMN1 (formin 1)
- RPL37A (ribosomal protein L37a)
- HNRNPA2B1 (heterogeneous nuclear ribonucleoprotein A2/B1)
- UBE2E2 (ubiquitin conjugating enzyme E2 E2)
- BCAT1 (branched chain amino acid transaminase 1)
- RPL34 (ribosomal protein L34)
- CASK (calcium/calmodulin dependent serine protein kinase)
- NF1 (neurofibromin 1)
- DDR2 (discoidin domain receptor tyrosine kinase 2)
- KMT2C (lysine methyltransferase 2C)
- SRRM2 (serine/arginine repetitive matrix 2)
- RPTOR (regulatory associated protein of MTOR complex 1)
- SAMD4A (sterile alpha motif domain containing 4A)
- COL1A1 (collagen type I alpha 1 chain)
- CADM1 (cell adhesion molecule 1)
- PPM1D (protein phosphatase, Mg2+/Mn2+ dependent 1D)
- NPAS3 (neuronal PAS domain protein 3)
- IGF1R (insulin like growth factor 1 receptor)
- DYRK1A (dual specificity tyrosine phosphorylation regulated kinase 1A)
- PCBP2 (poly(rC) binding protein 2)
- HELZ (helicase with zinc finger)
- SLC39A11 (solute carrier family 39 member 11)
- B3GALT1 (beta-1,3-galactosyltransferase 1)
- MACF1 (microtubule actin crosslinking factor 1)
- NCAM2 (neural cell adhesion molecule 2)
- CEMIP (cell migration inducing hyaluronidase 1)
- LOC112694756 (uncharaterized LOC112694756)
- COL6A1 (collagen type VI alpha 1 chain)
- RPS25 (ribosomal protein S25)
- RPS14 (ribosomal protein S14)
- LIMCH1 (LIM and calponin homology domains 1)
- EEF1D (eukaryotic translation elongation factor 1 delta)
- RPS21 (ribosomal protein S21)
- CNTN4 (contactin 4)
- SYT1 (synaptotagmin 1)
- CPED1 (cadherin like and PC-esterase domain containing 1)
- PCDH9 (protocadherin 9)
- PIAS2 (protein inhibitor of activated STAT 2)
- AKAP13 (A-kinase anchoring protein 13)
- GMDS (GDP-mannose 4,6-dehydratase)
- SPAG9 (sperm associated antigen 9)
- CBX3 (chromobox 3)
